Dexamethasone-1 mg/kg in Corn Oil-Rat-Liver-1d
Rattus norvegicus, Enrichr library DrugMatrix

Set type: genes differentially expressed in rat or human cells and tissues after a compound
Resource: https://ntp.niehs.nih.gov/drugmatrix/

Up-regulated or higher (306):
Uox, Ddx24, Sub1, Pcbp1, Irf7, ARD1, Cideb, Mal2, Tmed2, Ftcd, LOC685548, Ldlr, Mat1a, Pdia3, Cdc50a, Gadd45gip1, Ubqln1, Selenow, Hao2, Aadat, Cbs, C1qbp, Akr1a1, Ndufv2, Mst1,
Mphosph8, Tat, Hal, Ndufb11, Rpl6, Wsb2, C18h18orf32, Spcs3, Capn9, Spon2, Timm8a1, Rps19, Adam10, Ndufs2, Nudt4, Rpsa, Net1, Lmcd1, Mrpl41, Isyna1, Rab6a, Arf5, Acox2, Sds, Slc37a4,
HSD3B, Psmb7, Rpl32, Mrnip, A2m, Coa5, Swi5, Tpsb2, Uqcrh, Tpt1, Dpys, Itpa, Usp18, Psmd6, Cmpk1, Hsd17b6, Oas1k, Gnmt, Rab5if, Rps20, Alb, Mrps5, Trnt1, Reep6, Glyatl2,
Ncln, Nradd, Psma4, Vps33b, Eef1b2, Bpnt1, Gfm1, Rnf10, Pfkfb1, Nek6, Esd, Anp32e, Mrps7, Atp5f1a, Scp2, Fbp1, Ndufa5, Immt, Tcp1, Banf1, Btf3, Pttg1ip, Mgat1, Qprt, Ahcy,
Gars1, Pck1, Agt, Adora1, Lcat, Tmem50b, Bzw1, Aanat, Nus1, Hrg, Cisd1, Nme2, Tmed9, Ndufa3, Fam98a, Tnfrsf9, Sdhb, Dhdds, Hmgn1, Ccr5, Sars1, Park7, RGD1563521, Jagn1, Tsku,
Pabir1, Mrps35, Fmo1, Tln2, Cyp3a9, Orm1, Ccdc47, Adra1b, Cc2d1b, Rps6, Zfp354a, Rps8, Cycs, Nedd8, Cops9, Timm23, Guk1, Mdh2, Kynu, Ppm1f, Ndufb7, Sult2a1, Atp5mc1, Katnbl1, Etf1,
Degs1, Atp5f1c, Slc7a12, Acadl, Atp5mc3, Ube2g2, Bri3, Eif2s1, Mrpl42, Cert1, Marchf9, Serpini2, Micos10, Adi1, Tusc3, Eif4a1, Perp, Mtch2, Shmt2, Fem1b, Serp1, Rheb, Ttc13, Kdelr2, Rpl39,
Gabarap, Vtn, Pgam1, RGD1561181, Rpl21, Taldo1, Anapc2, Cfl1, Mdh1, Dynll1, Tubb4b, Bsg, Mrfap1, Cited4, Bckdhb, Mrps12, Hadh, Sult1b1, Slc5a1, Osbpl9, Atp5pb, Srm, Nudt21, Ptpn7, Leng9,
Pum3, Mgat3, Ndufs7, Asic3, Psmc1, Hp, Sec31a, Fabp2, Rpl18, Psma6, Mrpl53, Ndufb5, Vps51, Kcna2, Rps11, Calm3, Atp6v1a, Atp5f1d, Ppa1, Rnasek, Ssr3, Smim14, Rdh16, Arg1, Rbm8a,
B3gnt7, Nme1, Retreg1, Mgst1, Mbd3, Slc25a3, Hspe1, Atp5po, Syt4, Tmem147, Hspa8, P2rx2, Polr2i, Vdac3, Rps10, Pemt, Gnb1, Rpl23, Cdo1, Capn15, Cyp2c6, Nit1, Smad5, Ppp1r3c, Fth1,
Snw1, Sumo3, Rps3a, Rpl10, Rai14, Nomo1, Ccng1, Uqcrc2, Pnpla2, Itih3, Acsl4, Ddx1, Plau, Adtrp, Slpi, Ghdc, Slc40a1, Insig2, Prkar2a, Arrdc2, Lamp1, Apoa1, Nipsnap1, Nnt, Npm1,
Herpud1, Myd88, Fkbp11, Havcr1, Sult1a1, Gdi2, S100g, Tacr1, Tgm2, Pgap6, Ugdh, Pip5k1c, Vmp1, Rack1, Tuba1b, Ube2b, Serpina3n, Cdc45, Tmed7, Cyb5b, Akr1d1, Copb2, Manf, Fkbp1a, P4hb,
Canx, Rpl10a, LOC679725, Psma1, Rbm25l1, Xirp1

Down-regulated or lower (294):
Abca8a, Abcb11, Abcb6, Abcc2, Abi1, Acaa1b, Acaa2, Acadm, Acly, Acox1, Acsl1, Acss2, Adh1c, Adora3, Aif1, Akr7a3, Alad, Alcam, Aldh3a2, Amacr, Anapc11, Ang, Anpep, Aox1, Apcs,
Apoa2, Apoa5, Apoc1, Apoe, Arap1, Asgr1, Asgr2, Aspg, Avpr1a, Azgp1, Baat, Bkgd, Bola1, C1qa, C1qb, C1qc, C1s, C2, C3, C4bpa, C4bpb, C5l1, C9, Ca3, Carhsp1,
Cavin3, Ccl6, Cd74, Cdh1, Cela1, Cept1, Ces1c, Ces1e, CES5, Cfi, Cldn3, Clk4, Clpx, Cmbl, Col18a1, Comt, Cox7b, Cp, Cpb2, Cpn1, Crot, Csad, Csrp1, Ctla2a, Ctsc,
Ctsf, Cxcl12, Cyb5a, Cyp2a2, Cyp2c11, Cyp2c22, Cyp2e1, Cyp3a18, Cyp3a23-3a1, Cyp4f6, Cyp51, Cyp7a1, Dcxr, Ddc, Decr1, Dhrs3, Dio1, Dnase1l3, Dram2, Dynlt3, Ebp, Echdc1, Echdc2, Eci3, Egfr,
Ehhadh, Enpep, Ephx1, Erlin1, F10, Fabp1, Fabp7, Fads1, Fads2, Fahd2a, Fcna, Fdft1, Fgb, G0s2, Gamt, Gbe1, Gck, Gclc, Gclm, Gjb1, Gjd2, Gk, Glod5, Grhpr, Gsta2,
Gstm1, Gsta3, Gstt3, Gucy1b2, H1f0, Hacd2, Hadhb, Hexa, Hmgcs1, Hsd17b10, Hsd17b2, Hsd3b7, Htra1, Idi1, Itih4, Itm2c, Khk, Pnp, Klkb1, Kmo, Lactb2, Lamtor1, Ldha, Lipc, LOC100125365, LOC100910973,
LOC120101643, Lrp1, Ltap1, Macrod1, Macroh2a1, Map2k5, Mbl1, Mgat4b, Mpdu1, Msmo1, Mtarc1, Mtarc2, Mvd, Myh9, Nfe2l2, Ninj1, Nit2, Nlgn2, Nme3, Npc2, Nr1h4, Nrep, Nsdhl, Nt5e, Oaf,
Osgin1, Pah, Papss2, Pbld1, Pdia5, Pecr, Pfdn5, Pgrmc1, Pgrmc2, Phb2, Pigr, Pitpnb, Plaat3, Plekhb1, Plg, Plpp3, Pmpca, Pmvk, Pon1, Pon2, Popdc2, Prdx1, Prkd3, Prodh2, Prph,
Psma5, Psmb10, Psmb4, Psmb9, Psme1, Psme2, Pts, Pxmp2, Rab17, Rarres2, Rbbp7, Rbp1, Rcl1, Rdh11, Reln, Retsat, RGD1564906, RGD1565157, RGD1565889, Rida, Rita1, Rnase4, Rnaset2, Rnf128, Rnls,
Rpl12, Rpl29, Rps15, RT1-Da, RT1-DMb, Sc5d, Scarb1, Sccpdh, Sdc2, Selenbp1, Selenof, Selenop, Serpina10, Serpina3c, Serpina3m, Serpind1, Serping1, Slc10a1, Slc19a2, Slc22a1, Slc22a7, Slc25a25, Slc38a3, Slc66a2, Slco1a1,
Slco2b1, Snrnp25, Sod1, Sparc, Spp2, Srd5a1, Srsf5, St3gal6, Stac3, Stmn1, Stmp1, Stt3b, SULT1C1, Sult1e1, Tagln2, Tars1, Tbce, Timm10, Tmbim6, Tmem14c, Tmem150a, Tmem176a, Tmem205, Tmem223, Tmem256,
Tsc22d1, Tst, Txn1, Txndc15, Tyrobp, Ugp2, UGT1A6, Ugt2b15, Upb1, Urah, Urod, Vegfa, Wbp1l, Wfdc2, Yipf1, Zfand6, Zfp36l1, Znrf1
